# alpha-estradiol-702

Organism: Homo sapiens
Source: Harmonizome dataset CMAP Signatures of Differentially Expressed Genes for Small Molecules
Set type: small molecule perturbation
Association: gene-small molecule associations by differential expression of gene following small molecule perturbation
Measurement: gene expression by microarray

Increased expression (99):
ABHD3, ADSL, ANXA6, APOL6, ARPP19, ATF6, BAG1, BATF3, C2CD5, CAMK1G, CAPZA2, CCDC40, CD2AP, CD83, CDT1, CFAP70, CHKA, COQ3, CXCL6, DAXX, DIP2C, DUS2, ENC1, EPB41L3, ERG28,
FBXO11, FKBP8, FOXC1, GIMAP5, GLUD1, GM2A, GPR87, GPRIN2, GRK6, GSTT1, GUCY1A1, GYPC, H4C5, IDUA, ISCA1, LONRF3, LUZP1, MAP3K7, MED6, MINDY1, MINDY3, MTSS1, MYL10, N4BP2L1, NCAPH,
NDRG2, NEMF, NFKBIL1, NR4A1, NSUN5P2, OR2S2, PADI1, PBXIP1, PDE3A, PDE3B, PEX16, PIP4K2B, PKNOX2, PLAUR, PLEKHO2, PNRC1, QTRT2, RECQL, RNF14, RNF24, RPS6KB1, RYBP, SEZ6L, SIK2, SLC35D2,
SLC38A10, SMARCC2, SOCS3, SOD2, SREBF1, SRPK2, STUM, SYF2, TAOK1, TARBP1, TFCP2, TLN1, TOB2, TPST1, TRIM33, TRPM2, UBAP2, UBE2L3, UBL3, YIPF2, YTHDC2, ZFTRAF1, ZNF142, ZNF783

Decreased expression (99):
- OCLM
- FBXW4 (F-box and WD repeat domain containing 4)
- CDK9 (cyclin dependent kinase 9)
- VIPR1 (vasoactive intestinal peptide receptor 1)
- PHKG2 (phosphorylase kinase catalytic subunit gamma 2)
- ZFP36 (ZFP36 zinc finger CCCH-type)
- BSCL2 (BSCL2 lipid droplet biogenesis associated, seipin)
- ADAT1 (adenosine deaminase tRNA specific 1)
- CA11 (carbonic anhydrase 11 (inactive))
- SYT13 (synaptotagmin 13)
- FRS3 (fibroblast growth factor receptor substrate 3)
- TRAPPC12 (trafficking protein particle complex subunit 12)
- ACVR2B (activin A receptor type 2B)
- RASSF8 (Ras association domain family member 8)
- CPA4 (carboxypeptidase A4)
- PNPO (pyridoxamine 5'-phosphate oxidase)
- PLCD1 (phospholipase C delta 1)
- ASCC2 (activating signal cointegrator 1 complex subunit 2)
- KCNA6 (potassium voltage-gated channel subfamily A member 6)
- DMTN (dematin actin binding protein)
- CYP17A1 (cytochrome P450 family 17 subfamily A member 1)
- ZNF629 (zinc finger protein 629)
- TIMM10B (translocase of inner mitochondrial membrane 10B)
- INPPL1 (inositol polyphosphate phosphatase like 1)
- XRCC2 (X-ray repair cross complementing 2)
- NXN (nucleoredoxin)
- HMX1 (H6 family homeobox 1)
- OMG (oligodendrocyte myelin glycoprotein)
- IL15RA (interleukin 15 receptor subunit alpha)
- H3C8 (H3 clustered histone 8)
- GBF1 (golgi brefeldin A resistant guanine nucleotide exchange factor 1)
- RNF113A (ring finger protein 113A)
- ARHGEF16 (Rho guanine nucleotide exchange factor 16)
- SARS2 (seryl-tRNA synthetase 2, mitochondrial)
- LRRC37A3 (leucine rich repeat containing 37 member A3)
- BPHL (biphenyl hydrolase like)
- ID3 (inhibitor of DNA binding 3)
- NALF2 (NALCN channel auxiliary factor 2)
- SDC3 (syndecan 3)
- ADAP2 (ArfGAP with dual PH domains 2)
- TMEM164 (transmembrane protein 164)
- KIFC3 (kinesin family member C3)
- LHX6 (LIM homeobox 6)
- GPR21 (G protein-coupled receptor 21)
- ITGA10 (integrin subunit alpha 10)
- TBP (TATA-box binding protein)
- HSD17B14 (hydroxysteroid 17-beta dehydrogenase 14)
- SLC16A2 (solute carrier family 16 member 2)
- ZNF280A (zinc finger protein 280A)
- VASP (vasodilator stimulated phosphoprotein)
- MPV17 (mitochondrial inner membrane protein MPV17)
- KIFC1 (kinesin family member C1)
- ALKBH4 (alkB homolog 4, lysine demethylase)
- GSTZ1 (glutathione S-transferase zeta 1)
- CCNP (cyclin P)
- HEBP1 (heme binding protein 1)
- PPDPF (pancreatic progenitor cell differentiation and proliferation factor)
- C1orf115 (chromosome 1 open reading frame 115)
- PRR15L (proline rich 15 like)
- UEVLD (UEV and lactate/malate dehyrogenase domains)
- GLI3 (GLI family zinc finger 3)
- GIT1 (GIT ArfGAP 1)
- SLC8B1 (solute carrier family 8 member B1)
- GPR12 (G protein-coupled receptor 12)
- MLST8 (MTOR associated protein MLST8)
- RLBP1 (retinaldehyde binding protein 1)
- KLHL21 (kelch like family member 21)
- AAAS (aladin WD repeat nucleoporin)
- NUDT11 (nudix hydrolase 11)
- PUS3 (pseudouridine synthase 3)
- FBXO46 (F-box protein 46)
- G6PC2 (glucose-6-phosphatase catalytic subunit 2)
- TAS2R1 (taste 2 receptor member 1)
- ARAP3 (ArfGAP with RhoGAP domain, ankyrin repeat and PH domain 3)
- H2BC4 (H2B clustered histone 4)
- MEIS3P1 (Meis homeobox 3 pseudogene 1)
- POLD1 (DNA polymerase delta 1, catalytic subunit)
- DPF3 (double PHD fingers 3)
- MAPKBP1 (mitogen-activated protein kinase binding protein 1)
- CDC42BPB (CDC42 binding protein kinase beta)
- PLCG2 (phospholipase C gamma 2)
- MEFV (MEFV innate immunity regulator, pyrin)
- NELL2 (neural EGFL like 2)
- RPAP2 (RNA polymerase II associated protein 2)
- GTPBP2 (GTP binding protein 2)
- CRMP1 (collapsin response mediator protein 1)
- KAT2A (lysine acetyltransferase 2A)
- SH3GL1 (SH3 domain containing GRB2 like 1, endophilin A2)
- BBOF1 (basal body orientation factor 1)
- ERMP1 (endoplasmic reticulum metallopeptidase 1)
- AP1B1 (adaptor related protein complex 1 subunit beta 1)
- ABCB7 (ATP binding cassette subfamily B member 7)
- IFI6 (interferon alpha inducible protein 6)
- ELAVL2 (ELAV like RNA binding protein 2)
- SLC25A23 (solute carrier family 25 member 23)
- BBC3 (BCL2 binding component 3)
- STAM (signal transducing adaptor molecule)
- PCSK7 (proprotein convertase subtilisin/kexin type 7)
- AACS (acetoacetyl-CoA synthetase)
